# Methiazole

Organism: Homo sapiens
Source: Enrichr library LINCS L1000 Chem Pert Consensus Sigs
Set type: genes differentially expressed after treatment with a drug or compound
Resource: https://maayanlab.cloud/sigcom-lincs/#/Download

Up-regulated or higher (250):
ABCG1, ACP6, ACSL1, ACTB, ACTN1, ADAM19, ADORA2B, AGAP1, ALOX5, ALOX5AP, ANKRD10, ANXA1, ANXA3, AP1S2, AQP9, AREG, ATP1A1, ATP6V1B2, AURKA, AUTS2, B2M, BCAT1, BIK, BIRC2, C3AR1,
C5AR1, C7, CANT1, CAPN2, CAV1, CCL2, CCL20, CCL4, CCNA1, CCNA2, CCR1, CD14, CD3D, CD3E, CD53, CD8A, CDC20, CDH2, CDKN1A, CHI3L1, CHI3L2, CHL1, CLEC5A, CLEC7A, CLIC4,
CLSTN1, CNR1, COTL1, CRYBG1, CSF1R, CSGALNACT1, CSNK1D, CSRP1, CSTA, CTSB, CTSS, CX3CR1, CXCL1, CXCL3, CXCL5, CXCL8, CYBB, DCBLD2, DENND5A, DEPDC1, DHRS2, DIRAS3, DKK3, DOCK4, DUSP4,
EFHD2, EGR3, ELOVL5, EMP3, ENC1, ENTPD4, EREG, F13A1, F3, FCER1G, FCGR2A, FHL2, FNDC3B, FXYD5, G0S2, GALNT2, GBP1, GBP2, GGH, GIMAP4, GLIPR1, GLUL, GPM6A, HACD1, HMG20B,
HOPX, HPCAL1, IFI30, IGFBP2, IGSF6, IKBKE, IL13RA2, IL1B, IL7R, ILK, ITGA5, ITGA6, ITGAM, ITGB2, ITK, ITPRID2, JMJD6, JUN, KCTD9, KIF13B, KIF14, KIF20A, KIF5B, KLRK1, KPNA2,
LCK, LCN2, LCP2, LEF1, LIF, LPL, LTB, LTF, MAGEA3, MAGEA6, MAP3K5, MARK4, MAST2, MCAM, MFHAS1, MICAL2, MKNK2, MLXIP, MMD, MMP7, MMP9, MPP1, MYC, MYD88, MYH9,
NACC2, NFKB1, NKX3-1, NMU, NPY, NR2F1, NRN1, OXTR, PADI2, PALLD, PBK, PCDH9, PDP1, PELI2, PFKP, PHC2, PHLDA1, PICALM, PIEZO1, PIP, PLA2G7, PLAUR, PLIN1, PLK1, PMEPA1,
POU4F1, PPP2CB, PRKAR2B, PRKCB, PSD3, PTAFR, PTN, PTPN12, PYGB, RAB14, RALGDS, RARRES1, RASSF2, RDH11, RELB, RESF1, RHOB, RHOBTB3, RNF167, RPIA, RPS5, S100A12, S100A2, SCRN1, SDC2,
SERINC5, SERPINA1, SERPINB2, SH2B3, SH3BP5, SLA, SLC16A1, SLC1A3, SLC2A6, SLC39A8, SLPI, SORBS1, SORL1, SOX9, SPAG1, SPIN1, SPP1, SPRED2, SSX1, STK17A, SYBU, SYNJ2, TAGLN2, TBC1D31, TBC1D4,
TCERG1, TCF7, TLR2, TLR4, TMEM123, TNC, TNFAIP2, TNFAIP3, TNFAIP6, TNFRSF1B, TNIK, TOB2, TOX3, TP53BP2, TPM4, TSPAN8, UBE2S, UBE3C, VASP, WLS, WSB2, WT1, YWHAH, ZEB2, ZYX

Down-regulated or lower (246):
ABHD10, ABHD4, ACAN, ACKR3, ADGRG6, ADIRF, ADM, AHNAK2, AKR1B10, AKR1C1, AKR1C2, AKR1C3, ALDH6A1, ALDOB, ANGPTL2, ANXA4, ARMCX1, ARMCX2, ARMCX6, ARNT2, ASPN, ATF5, ATP10D, ATXN10, BACE2,
BBX, BEX3, BLNK, BNIP3, C5, CAMK2N1, CAST, CAVIN3, CCN5, CCNE2, CDH1, CDK1, CDK2AP2, CDKN1C, CENPU, CFH, CIRBP, CLEC3B, COBLL1, COG2, COL2A1, CPB2, CPE, CPS1, CRABP2,
CRIP1, CTNND1, CTSK, CXCL12, CYB5R1, CYP2E1, DCN, DDIT4, DDX50, DIO1, DNAJA3, DNAJB1, DNAJB9, DPT, DSP, DTL, DUSP5, EAF2, EAPP, EBP, ECI1, ECM1, EFEMP2, ELN, EMX2,
EPB41L4B, EPCAM, EPHX1, ERLIN2, ESR1, EVC, EXT1, FADS1, FBLN1, FBXL12, FGA, FGFR3, FGG, FGL1, FIS1, FRZB, GAMT, GCNT3, GLUD1, GNPDA1, GPX7, GREM1, GSTA1, GULP1, HADH,
HMGCS1, HOXA10, HOXA5, HPGD, HSPA1A, IDH1, IDI1, IFT27, IL11RA, ISG20, ITGB1BP1, JAM2, JUP, KAZN, KDELR3, KDM5D, KLHDC2, KRT13, KRT19, L1CAM, LEPR, LGR4, LIPT1, LOX, LPCAT1,
LXN, LY6E, MAGEH1, MCM2, MCM5, MCM6, MDFIC, MDK, MFAP2, MFAP4, MINPP1, MORC4, MOSPD1, MPO, MSH6, MSMO1, MTHFD2, MUC5B, MXRA5, MYH10, NBEA, NIT2, NME3, NME4, NOTCH2NLA,
NQO1, NREP, NSDHL, NUAK1, NUPR1, NXN, OLFML2A, OLFML3, OSR2, P3H4, PAK1IP1, PBLD, PCCB, PCSK1N, PDCD4, PDGFRL, PDIA6, PEG10, PFKM, PIR, PLSCR3, POLR3B, PPA2, PPIC, PPL,
PPP1R3C, PRG2, PTGIS, PYCARD, RAB38, RAI2, RHOD, RLN2, ROBO1, RUFY3, RXYLT1, SDC1, SEMA3F, SERTAD2, SGCE, SHLD2, SIK1, SLC25A1, SLC25A36, SLC50A1, SLC6A8, SLC75A1, SMAD1, SNAPC5, SNU13,
SPINK5, SPINT2, SRPRB, SST, STXBP2, SUPV3L1, TFDP2, TFRC, TIMP3, TIPARP, TM4SF4, TM7SF2, TMEM97, TOB1, TOP2A, TOPBP1, TP63, TPD52L1, TRAPPC4, TSC22D3, TSNAX, TSPAN9, TTN, TXNDC9, TXNIP,
UBE2A, UBE2J1, UCP2, UNG, UROS, USP1, VAMP8, VPS41, VPS45, VTN, WDR70, WFS1, WSB1, XPNPEP1, ZFP36L2, ZNF185, ZNF432, ZNF544, ZNF586, ZNF606, ZSCAN18
